Gene set: CRCGN015_HEPG2_48H:F01
Species: Homo sapiens
Database: Harmonizome dataset Carcinogenome Chemical Perturbation Carcinogenicity Signatures
Description: diethylstilbestrol 100.46 um perturbation at 48 h in HEPG2 (Carcinogenome)
Set type: small molecule perturbation
Association: gene-small molecule perturbation associations by differential expression of gene following small molecule perturbation
Measurement: gene expression by L1000 assay

Increased expression (1000):
TRIM13, IL4R, UBE2L6, RPS6KA6, ST3GAL5, H2BC21, MORC1, STEEP1, NPHP1, TRIB3, ZNF80, FAM90A1, GNA15, SARS1, CCDC121, NANOS3, CD9, MROH9, BTC, CACNA1C, PIK3CA, IMPG1, FOLR3, SPICE1, KNL1,
N4BP3, AIPL1, TCEA2, PRSS16, ZNF157, PLA2G1B, GCM2, CACNB3, OR2B2, ARHGEF2, B3GALT5, MCF2L2, H2BC11, TRIM39-RPP21, CDCP1, TSBP1, KRTAP9-9, IL2, CLEC5A, POU1F1, NT5E, UBQLN3, ZNF674, SPATA1, NRDE2,
CFAP43, ZNF254, NDUFAF5, PRR7, PTK6, LHCGR, ZNF214, EMILIN2, DDX41, SLC30A4, CAMK1D, RAD21L1, C5AR2, MAGIX, FAM135A, PDE6B, GLRA3, HRH4, PSORS1C1, DOC2A, MYCT1, SCN11A, ZNF780B, AK5, SQOR,
IFNA1, PPARGC1B, PDE12, TIMP1, OR7A10, PDE6C, CSN1S1, GPR68, DUSP21, TSKS, TEX12, FAM13C, DRD1, AGBL3, IL36R, H2BC17, VHL, NMBR, PPIAL4H, ELMO3, USP29, IER3, NACAD, MMRN1, RFPL1,
SCARF1, CEBPD, CARS1, RAVER2, MAGEB4, ADAMTS20, SPO11, PLEKHH3, THSD4, EXOC6B, CFAP68, ARHGAP22, NACA2, PAPOLB, MLNR, LCOR, TAS2R16, OR2F2, FHL2, PLA2R1, ZNF471, UGT2A1, ZBTB3, JHY, ZNF613,
ZXDB, ACE, OR1E1, ELOA2, AGPAT4, GIPR, OR2W1, IFNA5, ZNF234, TSPAN2, STYK1, UGT1A8, MSANTD3-TMEFF1, CNTN5, FAM204A, IFNA2, KIAA0408, MILR1, KLK8, WNT6, PRSS50, ZNF81, CTAGE1, TIGD6, GHRH,
HOMER3, TIMP2, IFNW1, DNAJC28, FEZF2, POU6F2, SPATA17, CD22, NIT1, SLC25A31, BRDT, CDH9, PKD2L2, CHRNB4, TRIM36, MMP27, GPR85, PURG, H4C7, HESX1, RPS6KA2, VPS16, OR2J3, PRDM9, IFNA8,
PRKN, USH2A, DCX, HOXB8, PARP11, NPBWR2, VPS37B, OR3A2, MTMR7, ZNF682, AP4M1, PLAAT2, NPVF, ZNF208, SEMG2, SIRT4, LRRK1, FSCN2, ADGRF1, CABP2, TAF13, SLC25A30, SUPV3L1, SPSB1, ADCY10,
NECAP1, FOXD3, DGKB, MEAK7, GJA9, ACOXL, GTPBP10, CMKLR2, MSH4, ADRA1A, CALY, GNRH1, PCDHGA11, MSR1, KIF24, KLRC4, ATRNL1, MTRF1L, LPCAT4, CYLC2, SLC5A12, UROD, PDE6H, IL5, ASCL2,
HCN4, ZNG1A, MGAM2, DIAPH3, NR5A1, CLDN7, RAD51B, SCGB2A2, LRRN2, FUT1, ZNF257, PGK2, LILRB5, SOX1, CAPN11, ZNF493, INSRR, PCDHB8, AJAP1, ESM1, GP6, ASIC2, PREX2, GPR162, KRT12,
TRIM11, EHF, GFM1, IL12B, PEA15, SLC2A4, OSGIN2, S1PR5, ASIC3, ZNF407, PDHA2, DNAJC17, PCDH11X, GNRHR, GK2, ARMCX4, SOX12, GCNT4, ZPBP, TMC7, RAG2, ATXN3L, GSC2, TAS2R13, MAGEB3,
HTR2C, SLC27A3, CCDC144A, STON1-GTF2A1L, SLC13A1, DMRT1, VENTX, AP4E1, OR10H2, IL37, MYH4, SYT5, ARHGAP8, ANKS1B, CFAP298, CYSLTR1, IL3, ANKRD7, PTTG2, PLA2G2F, CRYBA2, ZNF440, SPOCK3, HIC1, SPATA6L,
STX4, NOX3, OR2J2, TRIM49B, FRMPD4, SH3BP5, NSUN7, KCNH1, CASS4, PRKAG2, SHB, MYF5, ALDH3B2, HECTD3, TAS2R8, GRIK4, KCNE1, NHERF2, ETV3, FAABTP, CYLC1, CNTNAP3B, DIPK1A, BEND5, TAS2R9,
GRM5, SSX1, CYBRD1, SEMA3D, SORCS3, SCRT1, ZNF749, ANO2, LARP6, OR3A1, GRM7, CD200R1, TNFRSF10D, BTG4, SEMG1, MMP24-AS1-EDEM2, WNT7A, CSRNP3, ZNF354A, CDH20, ADAM21, RUFY1, PDYN, VPS50, USP53,
ADGB, ZNF362, AMELX, KRTAP1-3, PARP6, CPA1, ADRA1B, PLSCR2, PTPRR, ANGPTL3, SST, HHLA2, KMT2D, MAGEC3, ARL4C, DPF2, ATP1B4, TLL1, PAQR5, DOP1B, SERPINI2, GTF2IRD2B, KCNK13, SP100, VGLL1,
CDY1, POU4F3, LATS1, TUBAL3, RNF17, AIFM2, ZNF804A, TMEM184B, ZNF391, TRPC5, INPP1, PAX4, RADX, PBOV1, TEX13A, EFNA2, B3GALT1, ZNF132, CRYBA1, CELA2B, PDE2A, GNGT1, INHBA, MSI1, NPTX2,
IAPP, TNP2, CASP10, KERA, SIGLEC8, H2BC6, PLAAT1, NEUROG2, TUBB6, MBTD1, USP3, RGCC, ADGRL4, OR1A2, GPR25, IKZF3, DIRAS2, PPEF2, TREM2, GABRR1, MRPS17, PRSS23, IFIH1, OR11A1, ZBTB33,
FKRP, LGALS13, INSL5, KLHL4, ZNF701, PELI1, GCG, ZNF165, TMEM223, PHF24, VAC14, RNF24, SMURF2, RBPJ, OMP, ADAM29, AFAP1, SCGB1D2, POU2F3, RNF32, HOXD12, TAS2R7, CDK5R2, AANAT, MYH15,
SMPDL3B, APOBR, PRR15L, GP5, SYN2, UCP1, KIF1A, KLHL21, ZNF549, ISG20, FFAR3, OPN1SW, GALR1, GRIK3, GUCY2F, FCAR, SPG21, KRTAP2-3, SLC35C1, ICAM5, LOC100652777, PADI4, GRAMD1C, PARP8, MSTN,
YIPF4, GPR63, SNTG2, H3-4, LY6H, NCF2, NOS1AP, GALR2, GUCA2B, EVI2A, FRMPD1, SOX30, TSPAN12, ADAM2, IL4, ADAM18, TRPC7, SLC22A17, MLLT1, FOXE3, ZNF585B, PITPNM3, PRRG2, OR2B6, CNKSR2,
FCN2, CHD6, THEMIS2, MEF2B, KCNJ4, ADIRF, FGF12, EFHC2, PIWIL1, FAAP20, PHF14, ST7L, LINC02854, BCO1, SCG5, FBXO22, KCNB2, HAPLN2, LRAT, HCRTR1, HPCAL4, IL1B, IL10, NOP10, DRD3,
DNAJA3, VPS33B, FCGR2B, DAZ2, FOXB1, BNC1, IFT54, SBSPON, PTHLH, FHIT, IFT70A, B3GALT4, THNSL1, SCGB2A1, MED9, RFX3, COL8A1, PCSK2, ZNF492, OR12D3, C3AR1, ZNF37A, MMP2, KCNA1, GLRA1,
PTPRE, TSPAN15, H2BC15, FGF5, TAF1B, PNLIP, CSF2, TSSC4, ZNF334, NOL3, FSHR, SOX14, CYP4B1, IPO13, TMOD2, SLC5A4, MADD, PRAMEF13, LAMB4, RAB40A, SCN3B, TAS2R10, LRRTM4, SCN3A, DDX4,
DOT1L, TNFSF18, OR2H2, MTMR10, GNAT2, GPN2, SPACA1, SPINT1, STEAP1B, NOVA2, PDCD1LG2, ATP8B3, KHDC1L, THAP9, COQ8B, CACNA1E, PPOX, SEC14L5, TAGLN3, TCEANC2, ADAM30, SPI1, OVOL2, SHANK1, BCL2L11,
ZFP36, TAPT1, CAV1, PTPRT, RMC1, CCL27, EPN3, TES, NLRP3, RFX4, CD40, CAPN1, CCR6, LIN37, ZNF557, ACSM1, KCNH6, GSG1, CDKN2A, RGS14, RYR2, CLDN14, A4GNT, EIF5A2, SLC17A5,
NCS1, ZSCAN9, MAG, ZNF155, CNTN6, SSTR4, ASXL3, OPN1MW3, ANP32D, KCNV2, QSOX1, TRIM21, SLC9A2, IL15RA, KISS1, IL17F, BRSK2, CELA2A, PCDHA9, TRIM5, BLZF1, DRAP1, TMBIM1, PEX5L, LILRA5,
PTPRN, ZNF343, CINP, SHC2, SLC35F5, SYT13, AGAP2, STIMATE, PLA2G4A, MC3R, SEPTIN5, FAU, SYCP1, CRX, KLK5, TP73, FLT4, TSSK1B, GPR132, GPR75, TMEM144, WIPF2, UPP1, GEMIN8, LDHAL6B,
TESK1, CALCR, NR2E3, AGTR2, LYVE1, RIPK2, ZNF675, GJA5, SLCO1A2, DNAI4, POU3F4, DCTN2, PFDN2, KIAA0319, SYP, GPC5, NYX, GDAP1L1, CSRNP2, AMOT, SEC61G, FOXC2, CCRL2, F11R, MTUS2,
KLF8, KRT35, NABP1, JCAD, INHA, FPGT-TNNI3K, BTBD8, GABRB1, DHRS9, NRP1, TRNAU1AP, RASL10A, ZNF304, CABP1, HES2, SHISAL1, SSTR2, ST6GALNAC5, BSN, DUSP8, OR1D4, DYNLT1, ANKEF1, SMURF1, ARMCX5-GPRASP2,
FZD8, NPR1, GHSR, ITGA2, SLC25A24, CCNA1, PRKX, OTUD7B, ARMCX2, CHCHD2, PSMD13, SOX18, SH3TC2, NPY4R2, XCR1, UNC13A, AMPD2, ST8SIA3, KALRN, FABP6, LAMTOR5, RTP4, FPR2, CRISP2, PPARG,
MUC4, TOMM34, HBP1, LOC100996750, SHCBP1L, ARMCX1, BET1L, OCLN, HNF4G, RAPSN, SLC6A9, MTNR1A, ZNF225, RBMXL2, KCNN3, LBX1, KLK15, ITGA5, SLC34A2, RXFP3, EDN1, IFNA16, ZNF667, TREH, SAGE1,
SPATA7, CD24, FBXL7, PILRA, MYOF, TPH1, PTPRJ, CCDC181, CFAP46, AUP1, TRPC3, SLC7A4, ZDHHC11B, FRMD4B, HTR7, FGD2, SLCO3A1, ELL, P2RX3, GTPBP2, NMUR1, PRTN3, GPKOW, CCDC82, ARHGEF26,
TLL2, ITGB6, PACS1, SLC25A16, MLXIP, LRFN3, ST8SIA2, EPHA7, CCDC198, EPS8L1, EMX1, SEMA3E, PDE4A, TMEM156, SCN7A, ADRB1, ZC3H12A, WDR13, MT1M, YARS1, ALOX15, CEP15, TRPM1, CMA1, CDKL1,
CEACAM8, ZBP1, ASMT, GPR39, CNKSR1, STRN4, KDM4D, H1-2, TRIM3, ARNT2, PNLIPRP2, RIC8A, SPATA31C1, H1-5, KCNS3, GNG3, PATJ, OXTR, KIF26B, CLIP4, ADORA2B, GPR135, ADAP1, FN3K, DNAJC6,
CEMP1, GRIN2B, INA, SMIM40, ENTPD3, GPR32, ETV2, TP53AIP1, OPRD1, TLR3, JPH3, ZBED2, PLAUR, ATG16L1, ATF3, PLEKHM1, LPAR3, PPARA, KRT32, RAB11FIP5, MS4A2, PSMD2, PRND, VEGFC, EDN3,
NTN3, MYO15A, HOXD3, CDKL5, HTR2A, TBC1D22B, ADAMTS8, GRM3, OPRPN, TCEAL4, P2RY10, ATP2B3, TP53I3, GRB10, CNGA3, ANKRD6, IMP4, CCL8, EPX, PROCR, FLII, LINC02210-CRHR1, CARD9, SAMSN1, RTL8A,
ATXN3, CACNG3, IL1R1, PRH1-TAS2R14, PRKG1, OTUB1, MEF2D, CLTB, BSCL2, LRRC8B, CXCL2, FBXL8, KCNMA1, NHLH2, WRNIP1, S1PR1, ANXA1, GLP2R, IFI16, PTPRB, RAP1GAP2, CRYGB, TMEM127, TBR1, COLEC10,
FCGR2A, PTGS1, HUNK, EDDM3A, TAB1, PSTPIP2, PFKFB3, GPR37L1, SERPINB8, SV2C, RAB3B, SCUBE2, TTC22, PHC3, CDC42EP2, DYRK4, UFC1, GPRC5D, LMO3, SLC4A5, TNFRSF6B, DDO, MFSD6, SKIL, CPAMD8,
SLC49A3, TDRKH, FOXD2, WWC1, MMP1, VTCN1, CRYBA4, ZBTB7C, GRM8, FAM246A, B3GALT2, RAB33A, AMELY, JOSD1, PHF1, UTS2, ZFP2, GAS6, LMAN2, MCHR1, HMHB1, MPP2, TNIP3, RASA3, TRPC4,
EFS, IL9, LGALS12, GREM1, EXT1, PDE6A, PPP4R4, ZNF415, RNF19B, RIT2, STX1A, LRP1B, PNMA8A, GFRA4, TLR8, EREG, FABP2, EHD4, TTC4, TRIM49D2, TIE1, VPS37C, CDH12, IFT74, SPTA1

Decreased expression (1000):
RPS4Y1 APOH APOA2 STUB1 NCK1 CCNA2 PCNA PROS1 PLK1 B4GAT1 LBR RHOB ANXA5 TOP2A CDC45 ASF1B ZDHHC6 MCM3 TPX2 EZH2 BIRC5 GSTA4 C5 EXO1 KIF20A
KIF14 CCNB2 ADI1 ANKRD10 ATAD2 LYSET CASP7 DHFR CDK2 PIK3R4 FKBP3 MCM10 MRPL30 RHOT2 KIF11 MKI67 HSDL2 PPP2CA STMN1 TBC1D4 CENPA TROAP F7 KIF23 MCM5
EPB41L2 MCUR1 TDP1 SLC37A4 ABCB6 HACD2 CEBPA PRCP AGMAT VDAC1 ASDURF SLC25A13 CDCA3 ARGLU1 DECR2 MGST2 CD320 NEK2 CDK1 TMEM97 CKAP2 PITPNB REEP4 FKTN CEP85
POLA1 PCBD1 RBBP7 HMMR TBC1D31 RMI1 CDC20 SASH3 H2AZ2 CDKN3 TMEM14A NNT SNRNP25 MAD2L1 FOXRED2 UQCRC2 ANP32E IMPA2 RACGAP1 NME4 TRMT5 FAM8A1 DLGAP5 NUP210 GINS2
PURA NDUFB1 SPC25 RABL6 POLR1A CENPM SLC7A6 APOC3 HLTF BAHCC1 IBTK SERPINF1 IL2RG TACC3 RFC3 NPY AFG3L2 TEFM KRT10 PBK RPL36AL FEN1 GGH LOC122526780 ZBTB24
NCAPH CSTF3 HMGN3 ASCC3 SYT2 ATP5MC1 KIF4A HMGCR MYBL2 GPC3 TMX1 HSD17B8 SLC46A3 DCP2 SESN1 TF TMEM135 RHBG AHSG HADH ASF1A APOM PJA2 COL9A3 CYP27A1
SSR1 ZNF106 FERMT2 CEP76 CASP8AP2 IDI1 BRCA1 SEC23A SLC27A2 LOC112694756 PLCG1 DMAC2L GNA11 SERPINF2 CHAF1B ARB2A OCA2 KIFC1 NCOA4 MAGED1 CHPT1 GAMT UBE2C HJURP DDX46
CDK6 PCOLCE ECHDC1 HELZ XPO7 RSAD1 PARP1 AKR7A2 SNX24 ZWILCH TTK KMT5B BCAS3 DMXL1 SOAT2 PECR PCLAF LANCL1 ALX1 ZNF428 HNRNPA2B1 PALB2 ARL5A FAM20B RPS26
COQ3 CDCA8 CNIH1 POLA2 GTSE1 GOLPH3 DBF4 SRSF2 MDC1 RPS6KA3 PPT2 SCML1 EML4 YIF1A CRLF1 ASPM ATP5PF NQO2 PSME1 JADE1 CENPE PTTG1 ANAPC15 AXIN1 OSGEPL1
ZNF266 PSME2 BORA BCLAF1 TIMM13 HMGCS1 HMGB2 FDFT1 DTL CAPZB SMAP1 TRIM32 URM1 VIL1 UXT PNPLA3 SH3D19 UNKL PUM2 ANKRD17 YTHDC1 SRSF3 CAPN7 ZAP70 SHCBP1
NUP133 CDR2 ENOPH1 GGNBP2 RPS6KC1 TUBD1 DBI FZD7 TRAM2 DCLRE1A TSNAX HMGA2 GMDS DDX5 POGLUT2 DHRS11 LMNB1 SLC26A2 TUG1 TSPAN6 YTHDF3 CARMIL1 AKAP7 PM20D1 NUSAP1
IDE KIF18B TSPAN3 ARL6IP1 DEXI SLC41A3 ST13 ZMYND11 PPM1D GLRX5 SUV39H1 CBR4 GCSH PCYT2 ABCA5 CD2 BRCC3 ASB9 PGM1 CHCHD7 SDHD EAPP GPAA1 SNRPD3 RBMS3
FRS2 ISOC1 CDC25C UQCR10 SERPINA4 GAA MYL6B ROBO1 FOXN3 SPDL1 AGPAT1 IARS2 CYP4F12 PMPCA HLA-DRB4 SERBP1 REV3L FBXO5 MPPE1 SIRPG GRSF1 CSK TRAF1 PZP NIPSNAP1
ALDH4A1 AURKC SNRPA RIOK2 ITGAL PRPSAP1 CHAF1A ABI2 MYLK ERAP2 SERINC1 ABCE1 LARP4 SUZ12 CDCA4 LCAT DHX29 ZNF672 UBA2 SERPINC1 POLR3K LUC7L3 BLTP3B SNX5 RETSAT
BLM NEK9 NPR2 USP14 RAB4A SEPTIN8 PDLIM2 CD3D TMEM168 CLASRP DOLPP1 SMCO4 SAC3D1 C1QTNF3 THAP12 RFC2 SPAG5 PPM1H LARS1 AGR2 SCML2 RBBP6 MELK MAK16 TYR
NHERF1 SIAH2 DAG1 AKR1D1 CBX1 TM9SF2 DNAJC9 XPA MPC1 USF2 MAGEF1 ETFB SLC25A40 ADH5 MAPK6 DDR2 SLC2A8 ASMTL MAP4 DEK DUSP14 HGH1 ALDH18A1 UPF2 METRN
CRYL1 CENPN ARMC1 GARRE1 CPVL VRK1 LSM14A QPRT GRAMD1B UBR7 HMGN2 MSMO1 MEMO1 CD99 CCL19 SEC23IP CDC6 KIF18A BMPR1A CNBP SLC27A5 BBS1 SLCO2B1 SRSF7 TSPYL1
PIPOX XYLT2 RCN3 AKT1 PRB2 DDHD2 WAPL P3H4 RPH3A HNRNPR REXO4 TARBP1 NCAPD3 CEP55 SLC30A5 IFNA13 APOB RANBP2 RBM14-RBM4 ZNF200 PIGG BPTF SLC22A5 RPS15A PLXND1
UTP20 TEDC2 USP6 PRPF4 PIMREG FANCC PRC1 TMT1A AMACR STARD13 HACD1 TMEM38B LSM6 LIME1 RANBP9 GGCT ACADM BARD1 LYZ PRKAG1 MAP3K6 COCH MAP4K1 ENDOG BCKDHB
COBL PIGZ MMUT CNOT9 ARHGEF10L VTA1 MAP3K14 SEPTIN6 SPOP RAB26 RIDA ALG6 AGXT IQGAP2 ARID4B COL5A3 TRIM37 SRSF1 PIR RRM2 MPHOSPH9 SAR1B RTRAF PRKCZ SNF8
UTP3 ZNF443 CLINT1 AP5M1 NT5C2 DKK1 MRPL12 CCNE2 HP1BP3 TMEM184C COL16A1 VPS52 TMEM33 EHHADH TOMM70 INPP5F PTGDS CRTAP MED13 ABHD17B MPZL1 GLT8D1 GYG2 KDELR2 HOXC8
MCM9 SKIC3 ARID4A POLG2 SP2 EFR3A SUPT16H OXCT1 TK1 HSPB2 FKBP9 TFDP1 ELF2 PAX6 TMED10 USP11 KHK GALE PRODH2 S100B OIP5 MAP3K4 FTCD SHMT1 INCENP
AIMP1 EDNRB DNA2 SETD3 TOB1 CENPU PRPSAP2 CCNC SAMM50 CHURC1-FNTB PSIP1 IMPA1 NCBP2 CTSH GALNT2 C4BPB HAAO TOMM20 PPP2R5D AP3B1 GTPBP3 B3GAT3 DCPS REPS1 MRPL33
PCNT PYGL MRTFB UGGT1 SRP9 A1CF USP1 GTPBP6 GCHFR MRFAP1L1 IPO5 MRPL3 SYCP2 ACOX2 LOC124906748 SELL FMR1 NMD3 TTR CD247 DEPDC1 CTSV DCUN1D1 PAQR4 MOGAT2
SLC39A4 TENT5A KIF15 ODAM APOA1 CCNF SH3BP4 FABP1 SSUH2 HPD STRA6 ECHS1 SEMA4G ORC6 IL2RB MED4 MSH2 SCCPDH CFI LONP2 MYCBP PEBP1 ING1 DCK CENPX
PPP1CA DPM2 CDC50A MAP4K4 CCNB1 HSD17B12 NFKBIA SLC17A9 TMED7 B4GALT6 ABCB4 SLC35H1 CNNM3 MTARC1 GIGYF2 NARS2 NEIL3 COL21A1 DERA ENOSF1 TMEM11 CAPRIN1 GALK1 CLDN15 CCSER2
APOC2 RBM10 HBQ1 CTCF CCR7 TTC31 CHMP6 UBE2NL TECR KPNB1 GPT SLC25A1 KIF20B BMP1 HELLS KANK2 PLOD2 LAIR2 MAT2A POMT1 WDR82 MARCHF7 ACBD4 ASAP1 PGM3
PEPD RDH11 PNISR GALNT1 BLMH LMF2 CKAP5 R3HCC1 ACOT2 CYB5R3 SKP1 POLR3D MAGEA1 CMPK1 RAB33B HNRNPDL ZBED1 CLOCK SDHAF1 PLA2G2D VCP STIL SYNE2 PHTF2 NPPB
SLC38A10 ZXDC STAT3 ABCD1 SCN1B USO1 ZNF430 AKAP11 PRP4K DPH2 FAM110A GCH1 CCS PDE3B FUBP3 FBXO9 SEC61A1 KYAT1 PON2 OBI1 ASPSCR1 GPATCH8 PAGR1 SMARCD2 MTTP
FKBP10 CETN2 LIMA1 LRBA MFAP4 P3H1 HACD3 REST MAGT1 BMP4 NR1H3 ITK CHEK1 HDDC2 MRPL39 PIGF FN3KRP ASH2L EVL NDUFC1 COMMD3-BMI1 ITIH2 KCTD20 FGA DNMT3B
NOAZFP AURKA NUP54 PAAF1 HNRNPD RPS27 PCBP4 FZD4 FXYD1 TUBGCP4 PPP6C ASAP3 BIRC2 KCTD7 TUBB4B GIN1 ADRB2 U2SURP RMND5A HNRNPF ZC3H7A KIF2C ALDH9A1 MGMT STX17
HEXIM1 GRB14 TCF7 DHCR7 KCNAB2 MSRB1 SENP2 DOLK SULT2B1 CKB FLNA CASQ2 PANK3 EHBP1 AP1AR CRLF3 PLOD1 PCF11 ZMYM4 SNX4 SNX11 EDF1 RAB32 BEST1 GOLIM4
PHF10 POLK NUBPL SORBS3 VTN CARHSP1 MAPKAP1 PXMP2 MCCC2 POLE2 NCOA3 MRPL19 HNRNPM OGDHL DONSON JTB SORD SRSF8 ACTG1 HDAC1 FANCI INO80D IKZF5 APOE MTARC2
TPM3 HNRNPA3 WDR5B PLK4 FER BST2 RBKS TDG TRIP13 NUCKS1 LYRM4 ATP6AP2 GATA4 SCAF8 NCOA1 CHRNA5 COG7 CARS2 UPF3A SRPRB CD3E CABIN1 ASXL1 SCARA3 ADD3
RNF139 TBCA GCDH MBNL3 MAP2K2 DNAJC10 FGL1 SPRR2B PSMA3 ZMYM1 SPTSSA NPIPB5 ATP5F1D PDZK1 SMC4 NPC1L1 CXCL13 TMPO KIAA0232 CEP63 DDB1 TTC38 KPNA2 IGFLR1 ZIC1
NIP7 PSMD10 ZNF302 GSTT1 SLC30A1 MDH1 CPAP CYFIP2 SLC19A2 MPHOSPH10 GTF2H5 MUL1 SET COX16 TXNDC5 ABHD17A EIF4ENIF1 AAAS CD82 MAGEA12 PDIA5 MAT1A RTCB SULT1A2 NDUFA8
MIA TFCP2 COMMD1 PADI1 GPHN CARD8 RAD51C ST20-MTHFS GLI1 AGPAT5 OCEL1 LAGE3 AOPEP EFNB2 RASSF1 ANAPC1 METTL8 COMMD10 TNS2 DVL3 UBE4B CRTC3 UCKL1 THAP11 HDAC3
ARID3A ZBTB11 HRC PTPRM SLC39A6 MCM7 ERI2 NXT2 SF3A1 FAM168A CLIC4 MADCAM1 TRAF3IP3 GTF2E1 ECHDC2 SLC25A46 PSMC6 CAAP1 RAD23B TMEM131L LIN7C PRPF39 CAMKMT CCNG1 DENND1C
AGL RBM25 SERPINA7 UCHL5 PNN ZBTB25 TMBIM4 PSMC5 NAA15 YIPF5 TTC28 ACO2 BUB3 ATG9A NEMF DDOST RBM15 CYTH1 HSPA4L DGAT1 UBE2G2 ELOVL6 MATR3 SNX17 PTPN13
SLC43A1 IL17RB XPO1 CA5A ACSF2 KIAA0586 SYNCRIP LRRC20 SEC31A SHQ1 FANCG NEDD8 BCL7B PCTP TPCN1 MCM6 THUMPD1 KLK12 HMG20A UBE2S SERPIND1 AUH CBX5 TCFL5 ACTMAP
